Perturbed factor: THAP1 (DataSet_02_46)
Species: Homo sapiens
Database: KnockTF
Method: differential expression after knockdown or knockout of a transcription factor or cofactor; direction is not given

Most changed genes, in the source's order (500):
DGKI, LOC643733, ATP6V1G2, ZNF704, LAMC2, SPOCK1, H4C12, ESR1, NEK10, PHEX, NECTIN1, PSD3, MUC17, DCC, PRKCH, C9orf153, CAMK1G, ABCA9, ERC2, DNAH12, PCDH10, TDO2, ZFP91-CNTF, PARVG, SEMA3E,
KRT78, TFPI2, CRIP3, RAET1K, ADAMTS7, CNTN5, CADPS, CD244, CACNB4, TUBA8, MAGED4, PCLO, SAMD12, SCNN1A, SLC13A5, SYCP3, PHF21B, MAP2, NOS1, B3GALT2, COL20A1, EFEMP1, NAALADL2, HEATR4, C16orf89,
ZFP28, FRMPD1, CHN2, MYO5C, SHROOM3, SECTM1, BTBD6, GRIK3, SLC6A4, CACNA1D, CNGA4, TSSK2, SPP1, MTUS1, CCDC141, GPHA2, NPNT, GABRA4, GNLY, CGNL1, SAG, VAT1L, ESYT3, GRIA3, NEURL3,
PODN, ANG, GPR155, TGM5, FIBCD1, CDH13, FBN3, BMP6, UNC5D, HSPA12A, TUB, PCDH7, ROBO1, KCNMB2, LOC339803, SLC12A8, RGS18, CABP7, LMAN1L, ZNF618, GPR179, RPPH1, SLC25A27, CHRFAM7A, GIMAP1,
ZNF382, RPL31P11, JAG1, ZNF423, KANK1, C1orf21, CORIN, HMGA2, NLGN1, ARNT2, MYO3A, SLC5A9, MASP1, EPHA2, C22orf23, INMT, RHEX, VIPR1, B4GALT6, POM121L9P, OR6M1, TTLL9, GDAP1L1, CCNP, COL21A1,
CDHR2, ADAMTS2, IRAK3, TLL2, SEMA5A, KLHL31, STEAP4, SYT2, SPEF2, OTOA, SLC6A20, SHE, NSG2, STOX2, PLD5, CD177, MYL7, PJVK, CCL3L3, NKG7, RASGRF1, GZMB, MTUS2, FREM2, BOLL,
LILRB4, KCNQ5, DYNC2H1, ADA2, CDH1, NRP2, AQP2, TMIGD2, ATP8B1, ZBTB16, GRM4, LOC442028, CCDC68, TLL1, CD209, MGP, SCN7A, PDE1C, GNA14, GOLGA6A, HK3, ADAM18, LPAR3, LRRC34, IGSF22,
GPR39, PAX5, TBC1D26, SYCP2, KCNC1, IGFBP3, MSR1, EPB41L4A, GALNT9, CYP4F2, FREM1, PPARGC1A, ATP1A4, MMRN1, CD300LG, LCN12, KIAA1671, SYCE1L, CES1P1, ATL1, SOX30, MYCBPAP, TMEM132B, IL17RD, KIF5C,
IL13, FMO3, LPP, ZNF385D, CHI3L2, ZNF365, MEST, CCL25, TPD52, MEGF11, ARHGAP15, GRAMD2A, TMEM151A, LAMA2, JCHAIN, ULK2, NOX4, DNAH6, ANGPTL2, CGREF1, TMEM108, CA10, FMN2, SYN2, ISLR2,
RXFP1, CD34, CD163, GAB4, FBXL16, NAALADL1, ARHGAP10, HES7, TSHZ3, TFAP2C, CCN6, UPB1, COG6, DCST2, ITK, COL9A1, PLXDC1, BMP7, GRAMD1B, EPHA8, KIRREL2, TTBK1, GSG1L, ARSI, DPYD,
LOC153910, TCL6, MIR17HG, GPR19, FGF12, PKHD1L1, CYP26B1, CAPN8, OR2T8, OR7G2, KLRK1, EPHA1, SULT1A4, AP1M2, LIMS2, PAG1, OGN, SLC4A9, LOX, BCL11A, DPP6, ZNF462, DPYSL5, LOXHD1, GSDMA,
DCLK2, KCND3, CCR9, HSF5, SCN4B, CSRNP3, KCNH8, MUC6, VGLL3, CSH2, CLEC5A, AFF3, ODAPH, WFDC2, SLC38A3, CXCR4, N4BP2L1, ABCC11, TMEM163, CMTM7, HIGD1B, BCAS4, COL16A1, NEFM, HTR7,
ADAM32, ANKRD53, LRRTM1, PDE1A, LY6G6F, TNFSF8, STPG4, ARSD, LSP1, GPR174, LZTS1, FRY, ATP4A, HOXD1, MYOF, ROBO4, GPR149, TMEM220, SPON1, NCAM1, CTRC, RAP1GAP2, WFIKKN2, GPM6B, MATN4,
ACOT1, LOC284344, CIMAP1C, ZNF415, FCRL1, DBIL5P2, KLRF1, TEKT2, DRC11, MYPN, SULF2, ENOX1, DCLK1, FCGR3B, ASB2, PROZ, MTTP, CLEC12A, LY6G6C, AOX1, MAP1S, ADRA2C, H4C2, C5AR1, RPS6KA2,
GLI2, SLC4A4, RASD2, HAS1, FGF1, CHIT1, RGS8, PAQR5, CHRNA1, FRAS1, ZNF385B, CDH12, PPP2R2B, STEAP2, OXER1, HDX, PRTG, CELP, NBEA, FOXL1, RIMKLA, FCRL6, ACSM2A, SCN10A, CCK,
CYP26C1, KRT77, OR2C3, PAPSS2, DLL1, ARID3C, LOC388942, TMEM150C, S100A14, APOA1, HCST, SULF1, TAS2R3, MRGPRG, ATXN1, LOC641367, SCRT2, PRODH, PGLYRP2, SDK2, DUOX2, OR9A4, EPB41L3, SORL1, GLB1L3,
ZNF829, EGOT, FAM78B, PCOLCE2, USH1C, RUNX1T1, PGBD3, YBX2, ELN, PLA2G4A, MUC5B, ANKRD31, SLC5A10, AUTS2, RNLS, CC2D2B, FAM180A, OSCP1, NTM, KIAA1217, GCNT3, FBXO39, SLC1A7, ALB, CLDN6,
GLOD5, LOC100129138, LINC03124, TMCC3, CNGB1, IGSF9B, LRP2, KLF8, UPK1B, PTGFR, DTX1, CYP11A1, RORC, GPR17, SLC38A11, RCAN2, PCSK1, SH2D1A, GAS2L2, CYP26A1, HSD17B13, C1QTNF1, HTR7P1, PITX3, CDH15,
DMGDH, CELA2A, PKD2L2, NTN3, NHERF4, GGT6, LOC100128164, HPCA, SYDE1, VSNL1, CD226, MAJIN, BEST2, MYH3, UACA, SFRP2, TMPRSS3, KCNV2, RNF150, SOX7, P2RY6, PAWR, ZNF648, TMPRSS6, ELAVL3,
PRSS1, HOTAIR, SPATA6, CAPN11, OR2G2, SPATA31G1, GNRH2, AHR, NHSL1, TUBA3E, MARVELD2, CHST6, RNASE4, GPR85, FMO4, ART3, CRP, SEMA3D, HP, FHL1, RBM24, NID1, PTPRE, SLCO5A1, MAEL
